FOXP2 OE SHSY5Y HUMAN GSE100291 RNASEQ DOWN
Homo sapiens, ChEA3 benchmark signatures

Content: genes that go down after a single transcription factor is knocked out, knocked down or overexpressed (GEO study)

Genes (240):
MT-ND4L, CRIM1, RPL22, RAN, EIF4B, NAP1L1, SRSF1, IRS1, RPL28, RPL19, HSP90AA1, RPL23A, TNS3, MT-ND3, YBX1, EPHA2, RPS13, RPS18, RPL31, LARS1, RPL5, FMN1, VCL, HNRNPK, LDHB,
RPS15A, RPS17, CHRDL1, SLIT2, AXL, NACA, MET, RSL24D1, RPL37A, RPLP2, RPS24, RPL7A, RPS19, FOSL2, MT-ND1, TAGLN, RPS2, EMP1, MYH9, RPL12, IPO5, RPL18A, SRSF2, RPL23, SYNCRIP,
RPL9P8, LMNA, RACK1, GLIPR1, FKBP1A, EPHB6, NEK7, SLC25A3, DDX39B, LMO7, RPL11, SLC20A1, ACTN1, RPL14, LPP, MT-CO1, EEF1B2, AFAP1, CD44, LASP1, ACTB, IPO7, ATP5F1A, MT-ND2, DDX21,
GEM, CALD1, RPL6, TUBA1B, GLS2, RPL4, INHBA, MTATP6P1, MALL, RPL13A, RPSA, HNRNPD, RPS14, ITPRID2, RPS16, RPS7, MYH10, SLC7A1, DDAH1, NIBAN1, AMOTL2, VMP1, BTN3A3, PTMA, AEBP1,
CORO1C, ANXA2, ITGA6, EGR1, FST, RPS6, TUBB2A, SEC14L1, PAPSS2, FN1, SLC22A5, CAV1, ANXA1, LIMA1, PALLD, RPL8, EIF3L, MSN, HDGF, RPL41, KRT18, NT5E, METAP2, DNMBP, LDHA,
CCT3, EIF4H, HSP90AB1, HSPA8, APLP2, RPS20, RPL29, COL6A3, RPL36AL, EPAS1, SLC5A3, ERRFI1, ADAMTS1, SSX2IP, LRRFIP1, GTF2IP4, NPM1, CALM2, MMP1, PHLDB2, ENO1, FUS, CCND1, RPL18, RPL15,
RPS25, RPL30, MAT2A, ACTN4, HNRNPU, ILF3, CAVIN1, RPL26, RASA1, CEMIP, MT-ND4, SACS, ITGA3, MT-CO2, PPIA, RPL27A, SLC25A6, CFL1, CLIC4, RPS10, SDC4, RDH10, RPS11, RPL3, CNN3,
RPS3A, RPS3, RPS8, EEF2, ISOC1, EIF3C, RPL35A, RPL32, RPS5, GAS1, AKAP12, HNRNPA2B1, SERPINE1, SERBP1, PCBP2, IRF2BP2, UBE2H, HNRNPC, HSPD1, EEF1A1, RPLP1, TPM4, EIF4A1, SIX1, F2RL1,
RPLP0, COL1A1, NRP1, MT-CO3, CCL2, RPL37, ACTG1, TNFRSF12A, EEF1G, PLCL1, SULT1B1, CEP170, HNRNPA1, RPS23, RPS4X, RPL17, CCN1, PTX3, MT-ATP6, RPL7, TMSB4X, DDR2, BCAT1, XPOT, PCDH10,
THBS1, RPS27A, PTGS1, RPL10A, UCHL1, RPL27, RPS27, TGM2, PABPC1, HMGA1, NUCLEOLIN, RPL39, EIF5A, TPT1, H3-3B
